Organism: Homo sapiens
Source: Enrichr library LINCS L1000 Chem Pert
Set type: genes differentially expressed after treatment with a drug or compound
Resource: https://clue.io/

Up-regulated or higher (67):
- CACNA1I (calcium voltage-gated channel subunit alpha1 I)
- ELMO1 (engulfment and cell motility 1)
- FUBP1 (far upstream element binding protein 1)
- CHIC2 (cysteine rich hydrophobic domain 2)
- ARMC8 (armadillo repeat containing 8)
- BRD3OS (BRD3 opposite strand)
- ZNHIT2 (zinc finger HIT-type containing 2)
- NRF1 (nuclear respiratory factor 1)
- GPATCH3 (G-patch domain containing 3)
- IL12A (interleukin 12A)
- FRMPD4 (FERM and PDZ domain containing 4)
- STAT5B (signal transducer and activator of transcription 5B)
- EGFR (epidermal growth factor receptor)
- C2CD2 (C2 calcium dependent domain containing 2)
- LYRM1 (LYR motif containing 1)
- COPE (coat protein complex I subunit epsilon)
- CD86 (CD86 molecule)
- GPR25 (G protein-coupled receptor 25)
- IDH3G (isocitrate dehydrogenase (NAD(+)) 3 non-catalytic subunit gamma)
- ZNHIT1 (zinc finger HIT-type containing 1)
- ATP5MJ (ATP synthase membrane subunit j)
- KCNJ5 (potassium inwardly rectifying channel subfamily J member 5)
- ZNF79 (zinc finger protein 79)
- ATP6V0A1 (ATPase H+ transporting V0 subunit a1)
- BTN3A1 (butyrophilin subfamily 3 member A1)
- GUCA2B (guanylate cyclase activator 2B)
- ASB1 (ankyrin repeat and SOCS box containing 1)
- ZSCAN16 (zinc finger and SCAN domain containing 16)
- ZNHIT6 (zinc finger HIT-type containing 6)
- LSM14A (LSM14A mRNA processing body assembly factor)
- APAF1 (apoptotic peptidase activating factor 1)
- GDPD5 (glycerophosphodiester phosphodiesterase domain containing 5)
- MARS1 (methionyl-tRNA synthetase 1)
- CIC (capicua transcriptional repressor)
- EIF4G1 (eukaryotic translation initiation factor 4 gamma 1)
- ARHGDIB (Rho GDP dissociation inhibitor beta)
- CD84 (CD84 molecule)
- APOE (apolipoprotein E)
- ZNF783 (zinc finger protein 783)
- ANKRD27 (ankyrin repeat domain 27)
- COL5A1 (collagen type V alpha 1 chain)
- ZYX (zyxin)
- CEP104 (centrosomal protein 104)
- ZSCAN12 (zinc finger and SCAN domain containing 12)
- CLDN9 (claudin 9)
- MLLT11 (MLLT11 transcription factor 7 cofactor)
- ITCH (itchy E3 ubiquitin protein ligase)
- PSME2 (proteasome activator subunit 2)
- GTF2A1 (general transcription factor IIA subunit 1)
- ITGB5 (integrin subunit beta 5)
- CDKL5 (cyclin dependent kinase like 5)
- TFDP1 (transcription factor Dp-1)
- ZNF787 (zinc finger protein 787)
- ZC2HC1C (zinc finger C2HC-type containing 1C)
- FGF18 (fibroblast growth factor 18)
- TIMM17B (translocase of inner mitochondrial membrane 17B)
- ACOT13 (acyl-CoA thioesterase 13)
- BMP3 (bone morphogenetic protein 3)
- DAXX (death domain associated protein)
- PHGDH (phosphoglycerate dehydrogenase)
- HROB (homologous recombination factor with OB-fold)
- ZNHIT3 (zinc finger HIT-type containing 3)
- ZRSR2 (zinc finger CCCH-type, RNA binding motif and serine/arginine rich 2)
- ZZEF1 (zinc finger ZZ-type and EF-hand domain containing 1)
- CD47 (CD47 molecule)
- BOP1 (BOP1 ribosomal biogenesis factor)
- OXCT1 (3-oxoacid CoA-transferase 1)

Down-regulated or lower (20):
- ABCA1 (ATP binding cassette subfamily A member 1)
- ADM (adrenomedullin)
- AKR1C1 (aldo-keto reductase family 1 member C1)
- AMZ2 (archaelysin family metallopeptidase 2)
- B3GALT1 (beta-1,3-galactosyltransferase 1)
- BDH2 (3-hydroxybutyrate dehydrogenase 2)
- CALY (calcyon neuron specific vesicular protein)
- DPYSL4 (dihydropyrimidinase like 4)
- ELP1 (elongator acetyltransferase complex subunit 1)
- FASTKD2 (FASTK mitochondrial RNA regulator 2)
- HBS1L (HBS1 like translational GTPase)
- IGFBP1 (insulin like growth factor binding protein 1)
- JMJD7 (jumonji domain containing 7)
- MSX1 (msh homeobox 1)
- NR0B1 (nuclear receptor subfamily 0 group B member 1)
- NR0B2 (nuclear receptor subfamily 0 group B member 2)
- SMNDC1 (survival motor neuron domain containing 1)
- TRPM3 (transient receptor potential cation channel subfamily M member 3)
- ZWILCH (zwilch kinetochore protein)
- ZWINT (ZW10 interacting kinetochore protein)

Set: CPC009 VCAP 24H-BRD-A16820783-10.0
